Organism: Homo sapiens
Source: Harmonizome dataset LINCS L1000 CMAP Signatures of Differentially Expressed Genes for Small Molecules
Set type: small molecule perturbation
Association: gene-small molecule associations by differential expression of gene following small molecule perturbation
Measurement: gene expression by L1000 assay

Increased expression (21):
- 1060P11.3
- AHNAK (AHNAK nucleoprotein)
- ANXA1 (annexin A1)
- ARHGEF3 (Rho guanine nucleotide exchange factor 3)
- AZGP1 (alpha-2-glycoprotein 1, zinc-binding)
- CAV2 (caveolin 2)
- CITED2 (Cbp/p300 interacting transactivator with ED-rich tail 2)
- CPB1 (carboxypeptidase B1)
- CYP1B1 (cytochrome P450 family 1 subfamily B member 1)
- GBP2 (guanylate binding protein 2)
- H1-2 (H1.2 linker histone, cluster member)
- LXN (latexin)
- MAP7 (microtubule associated protein 7)
- MERTK (MER proto-oncogene, tyrosine kinase)
- NTRK2 (neurotrophic receptor tyrosine kinase 2)
- RIN2 (Ras and Rab interactor 2)
- S100A9 (S100 calcium binding protein A9)
- SLC16A1 (solute carrier family 16 member 1)
- SLC31A2 (solute carrier family 31 member 2)
- TPD52L1 (TPD52 like 1)
- ZFP36L1 (ZFP36 like 1 zinc finger CCCH-type)

Decreased expression (12):
- ALCAM (activated leukocyte cell adhesion molecule)
- ID4 (inhibitor of DNA binding 4)
- CXCL13 (C-X-C motif chemokine ligand 13)
- CNPY3 (canopy FGF signaling regulator 3)
- BIN1 (bridging integrator 1)
- PFN2 (profilin 2)
- SFN (stratifin)
- DLC1 (DLC1 Rho GTPase activating protein)
- CDH2 (cadherin 2)
- CSRP2 (cysteine and glycine rich protein 2)
- HEY1 (hes related family bHLH transcription factor with YRPW motif 1)
- PTN (pleiotrophin)

Set: BRD-K09537769_-666_MCF7_6.0_h_10.0_um
